CPC005 A375 6H-fluphenazine dihydrochloride-10.0
Homo sapiens, Enrichr library LINCS L1000 Chem Pert

Set type: genes differentially expressed after treatment with a drug or compound
Resource: https://clue.io/

Up-regulated or higher (4):
- CDC45 (cell division cycle 45)
- SMC1A (structural maintenance of chromosomes 1A)
- CEP76 (centrosomal protein 76)
- MROH9 (maestro heat like repeat family member 9)

Down-regulated or lower (2):
ING1, ADRB3
